AUF1 Skeletal muscle hindlimb Knockout GSE83555
Mus musculus, Enrichr library RNA-Seq Disease Gene and Drug Signatures from GEO

Study: GSE83555
Set type: genes differentially expressed between conditions of a GEO RNA-seq study
Resource: http://www.ncbi.nlm.nih.gov/geo/

Up-regulated or higher (498):
Pclaf, 4930438A08Rik, Scart2, 9830107B12RIK, A530064D06RIK, Coxfa4l3, AB124611, Acap1, Acod1, Acot11, Acsm3, Adam8, Adgrg3, Adh1, Adpgk, Ahdc1, AI593442, Aif1, Alox15, Alox5ap, Amph, Ankrd23, Ankrd44, Aox3, Arel1,
Arg2, Arhgap11a, Arhgap30, Arhgap4, Arhgap9, Arhgdib, Arl11, Asf1b, Asprv1, Atp1a3, Atp2a1, Atp8b4, Aurkb, AW011738, Bcl2a1d, Bmp3, Bnip3l-ps, Btg3, Bub1b, C1rl, C5ar1, C5ar2, Ca3, Camp, Capn6,
Casq1, Ccl11, Ccl4, Ccl5, Ccl8, Ccnb1, Ccnb2, Ccnf, Ccr1, Ccr2, Ccr7, Cd14, Cd177, Cd19, Cd300a, Cd300c2, Cd300lb, Cd300lf, Cd44, Cd52, Cd53, Cd72, Cd79a, Cdc45, Cdc6,
Cdca3, Cdca8, Cdk1, Ceacam10, Cebpe, Cenpa, Cercam, Cers6, Cfd, Chi3l1, Chil3, Ckap2l, Ckm, Cks2, Clca3a2, Cldn13, Cldn3, Clec12a, Clec4a3, Clec4d, Clec4e, Clec7a, Cnr2, Coro1a, Cox8b,
Csf3r, Ctla2b, Ctse, Ctsg, Ctss, Cxcl14, Cxcl2, Cxcr4, Cyba, Cybb, Cyfip2, Cyp1a1, Cyp4f18, Cyrib, Cytip, Dck, Ddx23, Depdc1a, Dgat1, Dhrs9, Dlgap5, Dntt, Dpep2, Dph1, Dynlt2b,
Ear6, Elane, Emb, Eml2, Eps8l1, Epsti1, Epx, Esco2, Evi2b, F10, F5, Fam107b, Fcer1g, Fcgbp, Fcgr1, Fcgr4, Fcnb, Fcrl1, Fen1, Fermt3, Fgr, Fhl3, Flt3, Fosl1, Fpr1,
Fpr2, Frrs1, G0s2, Gabrr1, Galnt6, Gapt, Gata1, Gca, Ggh, Gkn3, Glipr1, Glrx, Rpl15-ps6, Gm10036, Gm10182, Kpna2rt, Gm10259, Gm10406, Gm10409, Rtraf-ps, Gm11512, Gm12901, Gm13237, Gm13340, Gm14165,
Gm14434, Impdh2-ps, Gm15459, Gm28438, Gm29216, Gm2974, Gm3002, Gm3020, Gm3252, Gm3373, Gm3411, Lamtor3l, Gm5575, Gm5616, Gm6123, Tasl2, Ncoa4-ps, Gm8199, Gm8369, Gm8420, Gm8730, Gm9625, Gmfg, Gnaz, Gnb1,
Gpat3, Gpr132, Gpr141, Gpr171, Gpr65, Gypa, Hbb-bs, Hbb-bt, Hcar2, Hck, Hcst, Hdc, Hk3, Hmga1, Hmgb2, Hmgn2, Hmmr, Hp, Hr, Ly6a2, Ifi202b, Ifi27l2a, Ifi44, Ifi44l, Ifit1,
Ifitm6, Igha, Ighd, Ighe, Ighg1, Ighg2b, Ighg2c, Ighg3, Ighm, Igkc, Igkv1-117, Igkv15-103, Igkv16-104, Igkv10-96, Igkv12-46, Igkv14-100, Igkv14-111, Igkv3-12, Igkv4-74, Igkv6-15, Iglc1, Iglc2, Igsf6, Ikzf1, Il10,
Il18rap, Il1b, Il1r2, Il1rn, IL1F9, Il7r, Inmt, Irag2, Irf5, Irf7, Itgal, Itgb2, Itgb2l, Itgb7, Jaml, Jchain, Kcnab2, Kctd21, Khk, Kif15, Kif22, Klf15, Klra2, Krt14, Krt17,
Krt18, Krt8, Krt83, Lair1, Laptm5, Lck, Lcn2, Ldhc, Lig1, Lilrb4b, Lilrb4a, Limd2, Lmnb1, Lpxn, Lrp4, Lst1, Ltb4r1, Ltf, Ly6c2, Ly6g, Ly86, Lyz2, Mapk13, Mapkapk3, Marco,
Mc1r, Mcemp1, Mchr1, Mcm5, Me1, Mecr, Mefv, Mgam, Mmp25, Mmp8, Mmp9, Mogat2, Mpeg1, Mpo, Mrgpra2a, Mrgpra2b, Ms4a3, Ms4a4b, Ms4a4c, Ms4a6b, Ms4a6c, Ms4a7, Msr1, Msrb1, mt-Co1,
mt-Nd3, Mx1, Mxd1, Myb, Myf6, Myl1, Mylpf, Myo1f, Myo1g, Napsa, Ncapg, Ncaph, Ncf1, Ncf2, Ncf4, Nfe2, Ngp, Nkg7, Nmb, Nmnat3, Ear1, Ca2, Ear2, Nrg1, Nusap1,
Oas1g, Oas2, Oasl1, Olfm4, Osm, P2ry10, Padi4, Parvg, Pax8, Pbk, Pde6a, Pgam2, Pgd, Pglyrp1, Phkg1, Pik3r2, Pilra, Pilrb1, Pilrb2, Pira2, Pirb, Plac8, Plaur, Plbd1, Plet1,
Plk4, Plxnc1, Pou2af1, Ppp1r3a, Prdx5, Prg2, Prg3, Prkcb, Prom1, Prr15, Prss57, Prtn3, Pstpip1, Ptgr1, Ptgs2, Ptpn6, Ptprc, Ptprcap, Ptx3, Pvalb, Ifi208, Pygl, Pyroxd2, Rab44, Rac2,
Racgap1, Rbfox1, Rdh12, Retnlg, Rgs1, Rgs14, Rhog, Rinl, Rplp0-ps1, Rps13-ps2, Rps15a-ps7, Rps6ka1, Rrm2, S100a8, S100a9, Samsn1, Sash3, Sec61a1, Sell, Selplg, Sema4d, Senp8, Serpina3g, Serpinb2, Sfn,
Sgms2, Sh2d2a, Siglece, Sirpb1a, Sirpb1b, Sirpb1c, Sla, Slamf9, Slc10a6, Slc16a3, Slc27a4, Slc2a6, Slc35a5, Slc38a1, Slc43a1, Slc4a1, Slc6a19, Slco4c1, Slfn1, Slfn2, Slfn4, Slpi, Smim3, Sms, Sorl1,
Sp140, Spag6l, Spc25, Spn, Spns3, Srgn, St3gal5, Stk17b, Stx11, Stxbp2, Supt4a, Tacc3, Tacstd2, Tagap, Tagap1, Tarm1, Tbc1d10c, Thrsp, Tnfaip8l2, Tlr13, Tlr2, Tmem14a, Tmem154, Tmem40, Tnfrsf13b, Tnnc2,
Tnni2, Tnnt3, Top2a, Tpx2, Trem1, Trem3, Trpm2, Tsc22d3, Tspan32, Tst, Tuba4a, Tyrobp, Tyrp1, Ube2c, Ugt1a7c, Vav1, Wfdc17, Wfdc21, Zbp1, Zc3h6, Zfp738, Zfp612

Down-regulated or lower (496):
Garre1, Depp1, Jcad, 9930111J21Rik2, Ablim1, Ablim3, AC149090, Ackr1, Acta2, Actb, Actg1, Actn4, Adamts1, Adamts4, Adgrf5, Adgrg1, Adgrl4, Afdn, Ahnak, Akap12, Akap13, Aldoa, Angptl7, Ankrd11, Ano6,
Anxa2, Anxa3, Anxa5, Ap2m1, Apbb2, Aplnr, Aplp2, Apold1, App, Aqp1, Aqp7, Arf1, Arf4, Arglu1, Arhgap29, Arhgdia, Arhgef15, Arid5a, Arpc1b, Aspn, Atf3, Atf4, Atp2b4, Atp5f1a, Atp5f1b,
Atp6ap1, Atrx, AW822252, B2m, Bag3, Bgn, Bhlhe40, Bmpr2, Bsg, Btg1, Btg2, Bzw1, C7, Cald1, Calm1, Calm2, Calu, Canx, Capzb, Cav1, Cav2, Cavin1, Cavin2, Cbx3, Ccn1,
Ccnd2, Ccnl1, Cd200, Cd34, Cd36, Cd74, Cd81, Cd9, Cd93, Cdh13, Cdh5, Cfh, Cfl1, Cflar, Chpt1, Clic4, Clic5, Clk1, Cltc, Clu, Cnbp, Cnn3, Col1a1, Col1a2, Col3a1,
Col4a1, Col4a2, Col6a1, Comt, Crebbp, Crip1, Crip2, Csde1, Csf1r, Csrp1, Cst3, Ctnna1, Ctnnb1, Ctsb, Ctsd, Cxcl12, Cyb5r3, Cyfip1, Cyp4b1, Cyyr1, Nopchap1, Dab2, Dazap2, Dcn, Ddx3x,
Ddx5, Dhrs3, Dnaja1, Dnajb1, Dock10, Dpysl2, Dst, Dstn, Dusp1, Dusp3, Dync1h1, Dynll1, Ebf1, Ece1, Ecm1, Ednrb, Eef1a1, Eef2, Egfl7, Egr1, Ehd1, Ehd2, Ehd4, Eif1, Eif3a,
Eif4a2, Eif4g2, Eif5a, Elk3, Elovl5, Emcn, Emp1, Eng, Epas1, Esam, Ets1, F11r, F13a1, Fabp4, Fbln2, Fcgrt, Fermt2, Fhl1, Fkbp1a, Fli1, Flna, Flt1, Fmo1, Fmo2, Fmod,
Fn1, Fos, Fosb, Fstl1, Fth1, Ftl1, Gabarap, Gadd45g, Gas7, Gask1b, Gbp2b, Gbp3, Gbp4, Gbp7, Gdi2, Gdpd3, Gimap6, Gja1, Gm15500, Gm17132, Mtrnr2l7, Gvin2, Gm42927, Gm8355, Gm8797,
Gnai2, Gnas, Gpihbp1, Gpx3, Grn, Gsn, Gstm1, H2-D1, H2-K1, H2-T23, H3f3b, Hal, Hba-a1, Hba-a2, Heg1, Hmgb1, Hnrnpa2b1, Hnrnpa3, Hnrnpf, Hnrnph1, Hnrnpk, Hsp90aa1, Hsp90ab1, Hsp90b1, Hspa1a,
Hspa1b, Hspa5, Hspa8, Hsph1, Id3, Ier3, Ifi203, Ifitm2, Ifitm3, Igfbp5, Iigp1, Il4ra, Il6st, Iqgap1, Irf1, Itga6, Itgb1, Itm2b, Jag1, Jak1, Jam2, Jmjd1c, Jun, Jup, Kctd10,
Kdm6b, Kdr, Kif5b, Kitl, Klf13, Klf4, Klf6, Klf7, Kmt2d, Kmt2e, Lars2, Ldha, Lifr, Lima1, Lmna, Lpar6, Lpl, Lrp1, Lrrc58, Lrrc8a, Ltbp4, Luzp1, Ly6c1, Ly6e, Ly6a,
Macf1, Map1b, Map1lc3b, Map4, Mapre1, Marcks, Mast4, Mat2a, Matr3, Mbnl1, Mbnl2, Mbp, Mef2c, Meox2, Mfge8, Mgll, Mmachc, Mmrn2, Morf4l1, Mprip, Msn, mt-Atp6, mt-Co3, mt-Cytb, mt-Nd1,
mt-Nd2, mt-Nd4, mt-Nd5, Myadm, Myh11, Myh9, Myl12a, Myl12b, Myl6, Myl9, Mylk, Myo1c, Ncoa3, Ndrg1, Nedd4, Nfe2l1, Nfia, Nfib, Nfkbia, Nherf2, Nid1, Nisch, Noct, Notch1, Nr2f2,
Nr3c1, Nr4a1, Nrp1, Nucleolin, Oaz1, P4hb, Pakap, Palmd, Pcnp, Pde2a, Pde4b, Pdgfrb, Pdia3, Pdzd2, Pea15a, Pecam1, Picalm, Pitpnc1, Pkp4, Plcb4, Plec, Plk2, Plpp3, Pls3, Pltp,
Plvap, Pmp22, Podxl, Ppfibp1, Ppia, Ppp1r15a, Ppp1r16b, Prdx1, Prelp, Prex2, Prkar1a, Prr13, Prrc2c, Ptges3, Ptma, Ptp4a2, Ptprb, Pttg1ip, Qki, Rab11a, Rab11b, Rab7, Rac1, Rasa4, Rbm25,
Rbm39, Rbm5, Rbp7, Rcan1, Retnla, Rflnb, Rgs5, Rhoa, Rnd1, Robo4, Rock2, RP24-560O24, Rpl13a, Rpl3, Rpl3-ps1, Rpl4, Rpl41, Rpl7, Rpl9, Rplp0, Rps11, Rps14, Rps3, Sat1, Scarb1,
Sdcbp, Sdf4, Selenop, Selenow, Selp, Serinc3, Serping1, Serpinh1, Set, Sf3b1, Sgip1, Sh3bgrl, Slc25a4, Slc25a5, Slc28a2, Slc38a2, Slc43a3, Slc6a6, Socs3, Son, Sp100, Spag9, Sparc, Sparcl1, Spop,
Sptan1, Sptbn1, Srrm2, Srsf2, Srsf3, Srsf5, Ssh2, Stab1, Stat3, Steap4, Stox2, Syne2, Tacc1, Tagln, Tagln2, Tapbp, Tax1bp1, Tcf4, Tek, Tgm2, Tgoln1, Tgtp2, Thbd, Thbs4, Tie1,
Timp3, Timp4, Tln1, Tm4sf1, Tmbim1, Tmbim6, Tmed10, Tmem204, Tmem59, Tmod3, Tmsb4x, Tns1, Tns2, Tpm1, Tpm3, Tpm4, Tpt1, Tra2b, Tsc22d1, Tspan12, Tspan13, Tspan7, Tuba1a, Tuba1b, Txnip,
Uaca, Ubb, Ubc, Ube2d3, Ushbp1, Utrn, Vcam1, Vim, Vwf, Wars1, Wdr1, Wnk1, Xdh, Ywhae, Ywhaq, Ywhaz, Zbtb20, Zc3h11a, Zfp280d, Zfp36, Zfp36l1
